# CPC010 MCF7 6H-BRD-K53932786-10.0

Organism: Homo sapiens
Source: Enrichr library LINCS L1000 Chem Pert
Set type: genes differentially expressed after treatment with a drug or compound
Resource: https://clue.io/

Up-regulated or higher (95):
- BAP1 (BRCA1 associated deubiquitinase 1)
- COPZ2 (coat protein complex I subunit zeta 2)
- SLC27A3 (solute carrier family 27 member 3)
- ADH5 (alcohol dehydrogenase 5 (class III), chi polypeptide)
- AMACR (alpha-methylacyl-CoA racemase)
- UBE2C (ubiquitin conjugating enzyme E2 C)
- FMO2 (flavin containing dimethylaniline monoxygenase 2)
- ATP2B1 (ATPase plasma membrane Ca2+ transporting 1)
- EEF1D (eukaryotic translation elongation factor 1 delta)
- CROCC (ciliary rootlet coiled-coil, rootletin)
- CNOT8 (CCR4-NOT transcription complex subunit 8)
- BTN2A2 (butyrophilin subfamily 2 member A2)
- BCAN (brevican)
- PRCP (prolylcarboxypeptidase)
- GPR107 (G protein-coupled receptor 107)
- AP1M2 (adaptor related protein complex 1 subunit mu 2)
- DYNC2LI1 (dynein cytoplasmic 2 light intermediate chain 1)
- ITPR1 (inositol 1,4,5-trisphosphate receptor type 1)
- ERAP1 (endoplasmic reticulum aminopeptidase 1)
- EHD2 (EH domain containing 2)
- UBQLN2 (ubiquilin 2)
- ATP6V1E1 (ATPase H+ transporting V1 subunit E1)
- SMNDC1 (survival motor neuron domain containing 1)
- SH3BP5 (SH3 domain binding protein 5)
- CLDN7 (claudin 7)
- HOXA10 (homeobox A10)
- ATXN7L1 (ataxin 7 like 1)
- ANKFY1 (ankyrin repeat and FYVE domain containing 1)
- NALF2 (NALCN channel auxiliary factor 2)
- ZNF821 (zinc finger protein 821)
- APOE (apolipoprotein E)
- APBA1 (amyloid beta precursor protein binding family A member 1)
- MAIP1 (matrix AAA peptidase interacting protein 1)
- XPO7 (exportin 7)
- SQOR (sulfide quinone oxidoreductase)
- CTRB2 (chymotrypsinogen B2)
- ELAC2 (elaC ribonuclease Z 2)
- DCAF10 (DDB1 and CUL4 associated factor 10)
- PRKAR1A (protein kinase cAMP-dependent type I regulatory subunit alpha)
- FBXL12 (F-box and leucine rich repeat protein 12)
- C2CD5 (C2 calcium dependent domain containing 5)
- ICAM3 (intercellular adhesion molecule 3)
- AMDHD2 (amidohydrolase domain containing 2)
- APOC1 (apolipoprotein C1)
- LOX (lysyl oxidase)
- GARRE1 (granule associated Rac and RHOG effector 1)
- DRD2 (dopamine receptor D2)
- PMS2P5 (PMS1 homolog 2, mismatch repair system component pseudogene 5)
- BHLHE40 (basic helix-loop-helix family member e40)
- HTR3A (5-hydroxytryptamine receptor 3A)
- NUDT21 (nudix hydrolase 21)
- CEP76 (centrosomal protein 76)
- FGF5 (fibroblast growth factor 5)
- ARF3 (ARF GTPase 3)
- PWP1 (PWP1 homolog, endonuclein)
- TRIM13 (tripartite motif containing 13)
- APEH (acylaminoacyl-peptide hydrolase)
- GABRB3 (gamma-aminobutyric acid type A receptor subunit beta3)
- GPC1 (glypican 1)
- CCDC59 (coiled-coil domain containing 59)
- GALNT2 (polypeptide N-acetylgalactosaminyltransferase 2)
- C11orf71 (chromosome 11 open reading frame 71)
- AP2S1 (adaptor related protein complex 2 subunit sigma 1)
- GOLGA2 (golgin A2)
- KCNK1 (potassium two pore domain channel subfamily K member 1)
- GALNS (galactosamine (N-acetyl)-6-sulfatase)
- AIF1 (allograft inflammatory factor 1)
- BTF3P11 (basic transcription factor 3 pseudogene 11)
- ARID5A (AT-rich interaction domain 5A)
- GCFC2 (GC-rich sequence DNA-binding factor 2)
- ANP32A (acidic nuclear phosphoprotein 32 family member A)
- CTBP2 (C-terminal binding protein 2)
- C5 (complement C5)
- COL8A2 (collagen type VIII alpha 2 chain)
- GNRHR (gonadotropin releasing hormone receptor)
- FAM149B1 (family with sequence similarity 149 member B1)
- CCL25 (C-C motif chemokine ligand 25)
- PTK2B (protein tyrosine kinase 2 beta)
- VIPAS39 (VPS33B interacting protein, apical-basolateral polarity regulator, spe-39 homolog)
- APOO (apolipoprotein O)
- DPT (dermatopontin)
- HOPX (HOP homeobox)
- ASRGL1 (asparaginase and isoaspartyl peptidase 1)
- GOSR1 (golgi SNAP receptor complex member 1)
- HNF4G (hepatocyte nuclear factor 4 gamma)
- TCERG1 (transcription elongation regulator 1)
- GULP1 (GULP PTB domain containing engulfment adaptor 1)
- BAG4 (BAG cochaperone 4)
- B4GALT1 (beta-1,4-galactosyltransferase 1)
- L1CAM (L1 cell adhesion molecule)
- SORBS3 (sorbin and SH3 domain containing 3)
- C6orf62 (chromosome 6 open reading frame 62)
- BNIP3L (BCL2 interacting protein 3 like)
- ECD (ecdysoneless cell cycle regulator)
- EGFR (epidermal growth factor receptor)

Down-regulated or lower (49):
ADAM17, ADK, ALDOA, APAF1, ATP8B2, C2orf72, CCND2, CD163, CLCN4, CLEC1B, CMKLR1, COMT, COPB2, COPS7B, COPS8, COX7C, CPA2, CTTN, DAXX, DIMT1, DLK2, EFR3B, EPHA3, FAM50A, GATA3,
GZMK, ICAM1, ICMT, IDH3G, IDS, IFFO1, IGFALS, IMPG2, KAT2B, KCNK15, KCNQ2, KDELR2, KIFBP, LHX1, MPP3, NQO2, PDIA5, PPID, PRUNE1, PTPN13, SGF29, TSPAN3, WHRN, WWC2
